# Posaconazole_SNU-423

Organism: Homo sapiens
Source: Harmonizome dataset Tahoe Therapeutics Tahoe 100M Perturbation Atlas
Set type: drug perturbation
Association: gene-drug perturbation associations by differential expression of gene following drug perturbation
Measurement: gene expression by RNA-seq

Posaconazole perturbation in SNU-423 cell line (Tahoe Therapeutics)

Increased expression (100):
- SOD2 (superoxide dismutase 2)
- DST (dystonin)
- SCD (stearoyl-CoA desaturase)
- FN1 (fibronectin 1)
- MYH9 (myosin heavy chain 9)
- COL6A3 (collagen type VI alpha 3 chain)
- PDE10A (phosphodiesterase 10A)
- FNDC3B (fibronectin type III domain containing 3B)
- FRMD4A (FERM domain containing 4A)
- SPTBN1 (spectrin beta, non-erythrocytic 1)
- MYOF (myoferlin)
- IGFN1 (immunoglobulin like and fibronectin type III domain containing 1)
- EDIL3 (EGF like and discoidin domains 3)
- GBE1 (1,4-alpha-glucan branching enzyme 1)
- CADM1 (cell adhesion molecule 1)
- USP9X (ubiquitin specific peptidase 9 X-linked)
- TNS3 (tensin 3)
- ELL2 (elongation factor for RNA polymerase II 2)
- LDHA (lactate dehydrogenase A)
- NAV2 (neuron navigator 2)
- UGCG (UDP-glucose ceramide glucosyltransferase)
- TRIO (trio Rho guanine nucleotide exchange factor)
- BICC1 (BicC family RNA binding protein 1)
- ZMIZ1 (zinc finger MIZ-type containing 1)
- SFTPA2 (surfactant protein A2)
- VCAN (versican)
- ESYT2 (extended synaptotagmin 2)
- FNIP1 (folliculin interacting protein 1)
- TENT5A (terminal nucleotidyltransferase 5A)
- ATXN1 (ataxin 1)
- PHF21A (PHD finger protein 21A)
- LPP (LIM domain containing preferred translocation partner in lipoma)
- RAI14 (retinoic acid induced 14)
- FBXO32 (F-box protein 32)
- MXI1 (MAX interactor 1, dimerization protein)
- FLNB (filamin B)
- PLOD2 (procollagen-lysine,2-oxoglutarate 5-dioxygenase 2)
- TOP2A (DNA topoisomerase II alpha)
- PGK1 (phosphoglycerate kinase 1)
- MACF1 (microtubule actin crosslinking factor 1)
- ENO1 (enolase 1)
- CCNL1 (cyclin L1)
- SDK1 (sidekick cell adhesion molecule 1)
- SMAD3 (SMAD family member 3)
- LAMP2 (lysosome associated membrane protein 2)
- FHIP1A (FHF complex subunit HOOK interacting protein 1A)
- FMNL2 (formin like 2)
- AKT3 (AKT serine/threonine kinase 3)
- ZNF292 (zinc finger protein 292)
- SQSTM1 (sequestosome 1)
- EEF1A1 (eukaryotic translation elongation factor 1 alpha 1)
- PLIN2 (perilipin 2)
- PRELID2 (PRELI domain containing 2)
- DLG1 (discs large MAGUK scaffold protein 1)
- PTPRJ (protein tyrosine phosphatase receptor type J)
- IGF2BP2 (insulin like growth factor 2 mRNA binding protein 2)
- HELZ (helicase with zinc finger)
- COL8A1 (collagen type VIII alpha 1 chain)
- EEF2 (eukaryotic translation elongation factor 2)
- BNIP3 (BCL2 interacting protein 3)
- KCNMA1 (potassium calcium-activated channel subfamily M alpha 1)
- FAM13A (family with sequence similarity 13 member A)
- MAML2 (mastermind like transcriptional coactivator 2)
- LRRC7 (leucine rich repeat containing 7)
- OGA (O-GlcNAcase)
- QKI (QKI, KH domain containing RNA binding)
- GRIN2A (glutamate ionotropic receptor NMDA type subunit 2A)
- INSIG1 (insulin induced gene 1)
- RNF213 (ring finger protein 213)
- IFIT3 (interferon induced protein with tetratricopeptide repeats 3)
- NRIP1 (nuclear receptor interacting protein 1)
- UBA6 (ubiquitin like modifier activating enzyme 6)
- MX1 (MX dynamin like GTPase 1)
- SPARC (secreted protein acidic and cysteine rich)
- HNRNPA1 (heterogeneous nuclear ribonucleoprotein A1)
- CENPF (centromere protein F)
- AFDN (afadin, adherens junction formation factor)
- SPSB1 (splA/ryanodine receptor domain and SOCS box containing 1)
- PCBP2 (poly(rC) binding protein 2)
- STAT1 (signal transducer and activator of transcription 1)
- PHLDB2 (pleckstrin homology like domain family B member 2)
- EXT1 (exostosin glycosyltransferase 1)
- IFIT2 (interferon induced protein with tetratricopeptide repeats 2)
- SCARB1 (scavenger receptor class B member 1)
- ZHX2 (zinc fingers and homeoboxes 2)
- PSD3 (pleckstrin and Sec7 domain containing 3)
- MAP3K2 (mitogen-activated protein kinase kinase kinase 2)
- ABCA1 (ATP binding cassette subfamily A member 1)
- OGT (O-linked N-acetylglucosamine (GlcNAc) transferase)
- RB1CC1 (RB1 inducible coiled-coil 1)
- PTPRK (protein tyrosine phosphatase receptor type K)
- SLC41A2 (solute carrier family 41 member 2)
- PDK3 (pyruvate dehydrogenase kinase 3)
- ASAP1 (ArfGAP with SH3 domain, ankyrin repeat and PH domain 1)
- CTNNB1 (catenin beta 1)
- ICAM1 (intercellular adhesion molecule 1)
- TNIK (TRAF2 and NCK interacting kinase)
- CTSB (cathepsin B)
- SLC38A2 (solute carrier family 38 member 2)
- CD109 (CD109 molecule)

Decreased expression (100):
VIM, GAPDH, MARCKS, TPT1, CD44, DCBLD2, GLIS3, HMGA2, RPS6, IER3, STC1, ACTG1, PNRC1, HLA-B, DEK, IQCJ-SCHIP1, RPS24, AKAP12, RPL36A, HSPA5, RPS8, IGFBP3, NAP1L1, RPLP2, VDAC1,
PTMA, HSP90AA1, RPL5, GNB1, RPLP1, MT2A, MAP1B, ARL4C, SRGN, RPS21, OSMR, RPS23, IARS1, PAPPA, ABTB3, RPL26, CDH13, RPS10, NAMPT, SMURF2, RPL28, POTEF, JMJD1C, CTSD, RPL9,
CAVIN1, SERPINE1, PNISR, FLOT1, IL1RAPL1, SLC38A1, GPC6, TMSB10, CDCP1, HLA-E, SYAP1, RAB7A, ANKRD1, ASTN2, RPLP0, RPS15, TRIM56, UBASH3B, IL6, GSTO1, SDC4, COTL1, ITGA2, RPL38, HMGB1,
RPL34, EIF4A1, RRBP1, TMSB4X, EIF3A, RPL27A, CAPN2, SLC4A7, S100A9, TUBB, AP3B1, LMNA, BTG1, ARFGAP3, ZNFX1, PKM, HSPD1, THOC2, CEP112, MT1X, INHBA, SEPTIN7, KTN1, RPS27A, PHLDA1
